CPC018 A549 6H-strophanthidin-10.0
Homo sapiens, Enrichr library LINCS L1000 Chem Pert

Set type: genes differentially expressed after treatment with a drug or compound
Resource: https://clue.io/

Up-regulated or higher (126):
- TMEM106C (transmembrane protein 106C)
- PEX1 (peroxisomal biogenesis factor 1)
- COCH (cochlin)
- WASHC3 (WASH complex subunit 3)
- ITGA8 (integrin subunit alpha 8)
- FAM149B1 (family with sequence similarity 149 member B1)
- ANP32A (acidic nuclear phosphoprotein 32 family member A)
- IER3IP1 (immediate early response 3 interacting protein 1)
- HDAC6 (histone deacetylase 6)
- C1orf35 (chromosome 1 open reading frame 35)
- ARIH1 (ariadne RBR E3 ubiquitin protein ligase 1)
- DLEC1 (DLEC1 cilia and flagella associated protein)
- TALDO1 (transaldolase 1)
- UTP14A (UTP14A small subunit processome component)
- AURKA (aurora kinase A)
- ACAA2 (acetyl-CoA acyltransferase 2)
- CLCNKB (chloride voltage-gated channel Kb)
- CCDC59 (coiled-coil domain containing 59)
- TAF1A (TATA-box binding protein associated factor, RNA polymerase I subunit A)
- CCND2 (cyclin D2)
- XBP1 (X-box binding protein 1)
- ST3GAL6 (ST3 beta-galactoside alpha-2,3-sialyltransferase 6)
- NUSAP1 (nucleolar and spindle associated protein 1)
- ST8SIA3 (ST8 alpha-N-acetyl-neuraminide alpha-2,8-sialyltransferase 3)
- COL11A1 (collagen type XI alpha 1 chain)
- XK (X-linked Kx blood group antigen, Kell and VPS13A binding protein)
- LOX (lysyl oxidase)
- HDC (histidine decarboxylase)
- IGF1R (insulin like growth factor 1 receptor)
- EPS8 (EGFR pathway substrate 8, signaling adaptor)
- TRIM13 (tripartite motif containing 13)
- ATP11A (ATPase phospholipid transporting 11A)
- IKBKB (inhibitor of nuclear factor kappa B kinase subunit beta)
- AGO2 (argonaute RISC catalytic component 2)
- CFH (complement factor H)
- ATP6V0A1 (ATPase H+ transporting V0 subunit a1)
- IL16 (interleukin 16)
- AMDHD2 (amidohydrolase domain containing 2)
- DTNA (dystrobrevin alpha)
- NRG2 (neuregulin 2)
- NABP1 (nucleic acid binding protein 1)
- FAM234B (family with sequence similarity 234 member B)
- XPNPEP2 (X-prolyl aminopeptidase 2)
- NPAS2 (neuronal PAS domain protein 2)
- GPATCH1 (G-patch domain containing 1)
- NRP1 (neuropilin 1)
- EMC7 (ER membrane protein complex subunit 7)
- STXBP1 (syntaxin binding protein 1)
- EPS15 (epidermal growth factor receptor pathway substrate 15)
- NPBWR2 (neuropeptides B and W receptor 2)
- NPC1 (NPC intracellular cholesterol transporter 1)
- ARID5B (AT-rich interaction domain 5B)
- CA4 (carbonic anhydrase 4)
- ESR1 (estrogen receptor 1)
- APBA1 (amyloid beta precursor protein binding family A member 1)
- HTR5A (5-hydroxytryptamine receptor 5A)
- ATXN2L (ataxin 2 like)
- NRTN (neurturin)
- AKIRIN2-AS1
- JUN (Jun proto-oncogene, AP-1 transcription factor subunit)
- ATXN10 (ataxin 10)
- LILRB3 (leukocyte immunoglobulin like receptor B3)
- ATP5F1D (ATP synthase F1 subunit delta)
- JPT2 (Jupiter microtubule associated homolog 2)
- TAF4 (TATA-box binding protein associated factor 4)
- EN1 (engrailed homeobox 1)
- CARMIL1 (capping protein regulator and myosin 1 linker 1)
- AKR1B1 (aldo-keto reductase family 1 member B)
- ADCYAP1 (adenylate cyclase activating polypeptide 1)
- ARL4A (ARF like GTPase 4A)
- SLC5A6 (solute carrier family 5 member 6)
- SH3BP5 (SH3 domain binding protein 5)
- NPR2 (natriuretic peptide receptor 2)
- SRCAP (Snf2 related CREBBP activator protein)
- EZH2 (enhancer of zeste 2 polycomb repressive complex 2 subunit)
- ERG (ETS transcription factor ERG)
- PMP22 (peripheral myelin protein 22)
- ALG8 (ALG8 alpha-1,3-glucosyltransferase)
- CD8B (CD8 subunit beta)
- HBB (hemoglobin subunit beta)
- NOTCH1 (notch receptor 1)
- ITCH (itchy E3 ubiquitin protein ligase)
- PAX8 (paired box 8)
- CCDC6 (coiled-coil domain containing 6)
- ZNF821 (zinc finger protein 821)
- CLDN7 (claudin 7)
- ASIC2 (acid sensing ion channel subunit 2)
- HUNK (hormonally up-regulated Neu-associated kinase)
- PPIL2 (peptidylprolyl isomerase like 2)
- HNRNPA3 (heterogeneous nuclear ribonucleoprotein A3)
- DDB1 (damage specific DNA binding protein 1)
- DDX28 (DEAD-box helicase 28)
- CEP72 (centrosomal protein 72)
- ARHGAP35 (Rho GTPase activating protein 35)
- SLC14A2 (solute carrier family 14 member 2)
- PAX4 (paired box 4)
- PLCE1 (phospholipase C epsilon 1)
- BMP10 (bone morphogenetic protein 10)
- GRM5 (glutamate metabotropic receptor 5)
- CYP51A1 (cytochrome P450 family 51 subfamily A member 1)
- ADAMTS7 (ADAM metallopeptidase with thrombospondin type 1 motif 7)
- ATP2B1 (ATPase plasma membrane Ca2+ transporting 1)
- PRCP (prolylcarboxypeptidase)
- AGR2 (anterior gradient 2, protein disulphide isomerase family member)
- LAMP2 (lysosome associated membrane protein 2)
- POU3F2 (POU class 3 homeobox 2)
- KNL1 (kinetochore scaffold 1)
- KLC2 (kinesin light chain 2)
- C11orf71 (chromosome 11 open reading frame 71)
- NPY (neuropeptide Y)
- CLN8 (CLN8 transmembrane ER and ERGIC protein)
- NRSN2 (neurensin 2)
- NPRL3 (NPR3 like, GATOR1 complex subunit)
- GM2A (ganglioside GM2 activator)
- AKR1A1 (aldo-keto reductase family 1 member A1)
- NFIB (nuclear factor I B)
- TANC2 (tetratricopeptide repeat, ankyrin repeat and coiled-coil containing 2)
- SYK (spleen associated tyrosine kinase)
- NOS3 (nitric oxide synthase 3)
- CHD8 (chromodomain helicase DNA binding protein 8)
- PHKB (phosphorylase kinase regulatory subunit beta)
- CERS4 (ceramide synthase 4)
- GJD2 (gap junction protein delta 2)
- CAPN10 (calpain 10)
- PATJ (PATJ crumbs cell polarity complex component)
- ALMS1 (ALMS1 centrosome and basal body associated protein)

Down-regulated or lower (75):
ABCA2, ACO2, ACSL5, ADGRB3, ADI1, ALOX5, AMT, AMZ2, AP1M2, AP3S2, ARHGAP15, ATG9A, BABAM2, BCAP29, BCLAF1, BGN, BMP7, C3, CANT1, CAPZA2, CCDC33, CCHCR1, CCL5, CD2BP2, CD47,
CD86, CD8A, CEACAM5, CEACAM6, CENPC, COG7, COL18A1, CREB3L1, CRY2, CYP2E1, DCAF7, DHFR, DKC1, DLK2, DNAJC4, DNASE1L1, DPY19L2P2, DYNC2LI1, EGFR, EML3, FAM120A, FAM184A, FBXO38, FKBP4, HEBP1,
HFE, HLA-DRA, HLTF, HSPH1, ILK, KIT, KNOP1, LYRM1, MELK, MRPL44, NCKAP1, NR2E1, NRG1, OGT, PHGDH, PIK3R4, PLEKHM1, PTK2B, RBMX, RFC2, RPL18, SESN1, SLITRK2, USP14, ZNF586
